Elimusertib hydrochloride_HT-29
Homo sapiens, Harmonizome dataset Tahoe Therapeutics Tahoe 100M Perturbation Atlas

Elimusertib hydrochloride perturbation in HT-29 cell line (Tahoe Therapeutics)

Set type: drug perturbation
Association: gene-drug perturbation associations by differential expression of gene following drug perturbation
Measurement: gene expression by RNA-seq

Increased expression (100):
LMO7, EXT1, TNFRSF21, PPP1R15A, HSP90B1, PABPC1, MBNL2, SPTBN1, PDE4D, KRT18, EXPH5, PELI1, HNRNPA1, PDZD8, FOXP1, ATXN1, MACC1, NEDD4L, ARHGAP42, ARHGEF12, PTPRK, ERRFI1, FBXO32, TLE4, PGCKA1,
PDIA4, PLOD2, FAM13A, MYO5B, MYH9, SLC12A2, KLF5, GFPT1, KLF6, IGF2BP2, EPS8, TMC5, FHL2, GOLGA4, PDLIM5, SHROOM3, HSPA5, NEBL, P4HB, JMJD1C, HIVEP2, AFF1, BCAS1, DPP4, CANX,
NDRG1, NCEH1, GLCCI1, AKAP9, ERO1A, PGK1, EHF, ETV6, WEE1, KDM3A, ATP2B1, ITGB8, MYOF, ANKRD12, MACF1, LGR4, LDHA, HYOU1, KLF4, ATF3, NEDD9, CALR, RFX2, TJP1, KIZ,
EREG, ZNF292, UBC, RPL7, ITPR2, OCLN, SLC9D1, JMY, C3orf52, CAB39, BACE2, FOSB, HSP90AB1, EEF1G, LCOR, KDM2A, FHIP1A, RND3, NT5DC3, CLCN3, ADD3, NFE2L2, AHR, ATP1B1, TM4SF4

Decreased expression (100):
CYP3A5, CD55, TPT1, SLC45A4, FTL, ANXA2, LAMA4, EGR1, MYH14, ST3GAL1, CCSER1, TMSB10, RPLP2, INTS6, DIAPH2, POTEF, RPL37A, MCL1, KLF3, KRT8, SAMD12, TMEM65, PTMA, SLC2A1, DGKH,
RPS12, GCNT3, CYP1B1, SCD, TRPS1, RPL31, MAML3, SKIL, B2M, SLC38A2, RPL35A, GMDS, ITGA6, CAPN8, NAALADL2, RPL9, NPC1, ACACA, CTNNA1, WASF2, JUP, TRIO, MUC5AC, MKI67, ITGB1,
SEMA4B, LRRFIP1, CTBP2, ID1, HMGCS1, ECT2, RAB7A, ARHGAP32, NTN4, RPS24, POMP, ABCC3, PRR5L, RPS3, RPS19, HNRNPA2B1, FLNB, NIBAN2, RPS25, ASPH, NECTIN2, PITPNC1, SQSTM1, LAMB3, B4GALT5,
EIF4G3, HMGA1, RTN4, PICALM, RPL11, ATP2B4, SLC7A1, KLF10, CENPF, AGAP1, EXOC4, RPL13A, RCOR1, DDX5, KLF12, NF1, HSP90AA1, TRIB1, ACTN4, NPSR1, ATAD2, BAIAP2L1, SERTAD2, GSN, ARHGAP26
